# CRCGN012_HEPG2_24H:D06

Organism: Homo sapiens
Source: Harmonizome dataset Carcinogenome Chemical Perturbation Carcinogenicity Signatures
Set type: small molecule perturbation
Association: gene-small molecule perturbation associations by differential expression of gene following small molecule perturbation
Measurement: gene expression by L1000 assay

3-chloro-4-(dichloromethyl)-5-hydroxy-2(5h)-furanone 1.28 um perturbation at 24 h in HEPG2 (Carcinogenome)

Increased expression (24):
- IDE (insulin degrading enzyme)
- TIAM1 (TIAM Rac1 associated GEF 1)
- RPL39L (ribosomal protein L39 like)
- UBQLN2 (ubiquilin 2)
- P4HTM (prolyl 4-hydroxylase, transmembrane)
- GSTZ1 (glutathione S-transferase zeta 1)
- PFKL (phosphofructokinase, liver type)
- SNAP25 (synaptosome associated protein 25)
- LOC122526780 (uncharacterized LOC122526780)
- ADRB2 (adrenoceptor beta 2)
- MOK (MOK protein kinase)
- MCM3 (minichromosome maintenance complex component 3)
- NFATC4 (nuclear factor of activated T cells 4)
- LCN2 (lipocalin 2)
- PWP2 (PWP2 small subunit processome component)
- SOCS2 (suppressor of cytokine signaling 2)
- CSK (C-terminal Src kinase)
- PRR15L (proline rich 15 like)
- GATD3 (glutamine amidotransferase class 1 domain containing 3)
- GPATCH8 (G-patch domain containing 8)
- STXBP2 (syntaxin binding protein 2)
- TBP (TATA-box binding protein)
- E2F2 (E2F transcription factor 2)
- KIF20A (kinesin family member 20A)

Decreased expression (13):
FAIM, PLEKHJ1, OXA1L, SSBP2, CD58, MAP4K4, CASP3, GNAS, GOLT1B, CCNB1, NRIP1, IFI16, EIF5
